Gene set: CPC013 HEPG2 6H-BRD-K64606589-10.0
Species: Homo sapiens
Database: Enrichr library LINCS L1000 Chem Pert
Set type: genes differentially expressed after treatment with a drug or compound
Resource: https://clue.io/

Up-regulated or higher (176):
ACAT2, ACOX1, AGPAT1, AIRIM, AKR1C2, ALAD, ALAS1, ALDOB, AMBP, ANGPTL2, ANKMY1, ANXA7, APAF1, APBA1, APOE, APOOL, ARHGAP28, ARHGAP33, ARHGAP35, ARID1A, ARL4C, ATP6V0A2, ATXN2L, AURKB, BAP1,
BAX, BECN1, BIRC2, BNIP3, C5, CA12, CACNA1D, CALCRL, CALM1, CAPN9, CBFB, CCDC144A, CCNA1, CCNA2, CD1B, CD2BP2, CD8B, CDC25A, CDKL3, CDKN2A, CDS2, CFH, CHMP6, CIB2, CLCN7,
CLEC16A, CMPK1, COCH, COL18A1, COPS8, CORO1A, CREBL2, CREG1, CRH, CSNK1G2, CTBP1, DAPK1, DCLK1, DCTD, DDX19A, DDX42, DDX52, DERA, DGCR8, DHRS12, DHRS7, DHX32, DICER1, DIMT1, DLEC1,
DLGAP1, DMAC2, DMTN, DNAH3, DNASE1L3, DNMT3L, DST, DUSP1, DYNC1LI1, EDNRA, EIF2D, ELK1, ELOC, EN1, EPHA3, ESRRA, EXOC7, EZH1, FBXL6, FBXO24, FICD, FKBP6, FOSL2, FOXC2, FUT1,
GADD45A, GALC, GHR, GNAI3, GNAQ, GRM1, GRM8, GRN, GTF2H3, GUCY1B1, GUCY1B2, HAB1, HADHA, HERC6, HIC2, HSPH1, HTR5A, IGFBP2, IGHM, IMPDH1, INE1, ITGB5, ITSN1, KAZN, KCNQ1,
KIF18B, KRT10, LAMA3, MAP3K4, MPIG6B, NABP2, NFATC3, NPEPL1, NPY, NR0B1, NRXN2, NUDCD3, OSGIN1, PATJ, PLEKHJ1, PLS1, POGLUT2, POU3F2, PPIG, PRDX6, PRKCQ, PSMD14, PSMD9, PTMA, REEP4,
RPA1, RREB1, SLC11A2, TAF7L, TAF9B, TEDC2, VCAM1, VWA7, WIPI1, WWC2, ZNF451, ZNF586, ZNF593, ZNF783, ZNF79, ZNF821, ZNF83, ZNF862, ZNF91, ZNHIT2, ZNHIT3, ZNHIT6, ZP2, ZPBP, ZSCAN12,
ZYX

Down-regulated or lower (124):
- AASDHPPT (aminoadipate-semialdehyde dehydrogenase-phosphopantetheinyl transferase)
- ACTN4 (actinin alpha 4)
- ACTR2 (actin related protein 2)
- ACTR5 (actin related protein 5)
- ACVR1 (activin A receptor type 1)
- ADAMTS8 (ADAM metallopeptidase with thrombospondin type 1 motif 8)
- ADM (adrenomedullin)
- AGER (advanced glycosylation end-product specific receptor)
- AKR1C1 (aldo-keto reductase family 1 member C1)
- AP3D1 (adaptor related protein complex 3 subunit delta 1)
- APEH (acylaminoacyl-peptide hydrolase)
- ARHGAP25 (Rho GTPase activating protein 25)
- ARHGAP32 (Rho GTPase activating protein 32)
- ARHGAP33 (Rho GTPase activating protein 33)
- ARHGEF7 (Rho guanine nucleotide exchange factor 7)
- ARID5B (AT-rich interaction domain 5B)
- ATP2B4 (ATPase plasma membrane Ca2+ transporting 4)
- ATP5MG (ATP synthase membrane subunit g)
- AURKA (aurora kinase A)
- AVPI1 (arginine vasopressin induced 1)
- B3GALT1 (beta-1,3-galactosyltransferase 1)
- BAHCC1 (BAH domain and coiled-coil containing 1)
- BAZ2A (bromodomain adjacent to zinc finger domain 2A)
- BBIP1 (BBSome interacting protein 1)
- BBS4 (Bardet-Biedl syndrome 4)
- BBS7 (Bardet-Biedl syndrome 7)
- BCKDK (branched chain keto acid dehydrogenase kinase)
- BCL10 (BCL10 immune signaling adaptor)
- BCR (BCR activator of RhoGEF and GTPase)
- BEX4 (brain expressed X-linked 4)
- BMP1 (bone morphogenetic protein 1)
- C1orf56 (chromosome 1 open reading frame 56)
- C2CD2 (C2 calcium dependent domain containing 2)
- CACNA1I (calcium voltage-gated channel subunit alpha1 I)
- CACNB1 (calcium voltage-gated channel auxiliary subunit beta 1)
- CAMK2B (calcium/calmodulin dependent protein kinase II beta)
- CASKIN2 (CASK interacting protein 2)
- CASP3 (caspase 3)
- CBS (cystathionine beta-synthase)
- CCL5 (C-C motif chemokine ligand 5)
- CDC42 (cell division cycle 42)
- CDH6 (cadherin 6)
- CDK5RAP3 (CDK5 regulatory subunit associated protein 3)
- CHD3 (chromodomain helicase DNA binding protein 3)
- CHL1 (cell adhesion molecule L1 like)
- CLCNKB (chloride voltage-gated channel Kb)
- CLN3 (CLN3 lysosomal/endosomal transmembrane protein, battenin)
- COL4A6 (collagen type IV alpha 6 chain)
- COMT (catechol-O-methyltransferase)
- COX7C (cytochrome c oxidase subunit 7C)
- CRB1 (crumbs cell polarity complex component 1)
- CRHR2 (corticotropin releasing hormone receptor 2)
- CRYBB1 (crystallin beta B1)
- CTRL (chymotrypsin like)
- CUL9 (cullin 9)
- CXCR4 (C-X-C motif chemokine receptor 4)
- CYP1A1 (cytochrome P450 family 1 subfamily A member 1)
- DAXX (death domain associated protein)
- DCAF8 (DDB1 and CUL4 associated factor 8)
- DDX3X (DEAD-box helicase 3 X-linked)
- DEGS1 (delta 4-desaturase, sphingolipid 1)
- DMAC2L (distal membrane arm assembly component 2 like)
- DMP1 (dentin matrix acidic phosphoprotein 1)
- DNAH17 (dynein axonemal heavy chain 17)
- DNAI2 (dynein axonemal intermediate chain 2)
- DNAJC4 (DnaJ heat shock protein family (Hsp40) member C4)
- DNAJC6 (DnaJ heat shock protein family (Hsp40) member C6)
- DNPH1 (2'-deoxynucleoside 5'-phosphate N-hydrolase 1)
- DOCK6 (dedicator of cytokinesis 6)
- DOCK9 (dedicator of cytokinesis 9)
- DPY19L2P2 (DPY19L2 pseudogene 2)
- DPYSL4 (dihydropyrimidinase like 4)
- EBP (EBP cholestenol delta-isomerase)
- EIF1AX (eukaryotic translation initiation factor 1A X-linked)
- EIF3M (eukaryotic translation initiation factor 3 subunit M)
- EIF4A1 (eukaryotic translation initiation factor 4A1)
- FAM120A (family with sequence similarity 120 member A)
- FAM149B1 (family with sequence similarity 149 member B1)
- FGA (fibrinogen alpha chain)
- FHL1 (four and a half LIM domains 1)
- FHL2 (four and a half LIM domains 2)
- FOXI1 (forkhead box I1)
- FPGT (fucose-1-phosphate guanylyltransferase)
- GABRR2 (gamma-aminobutyric acid type A receptor subunit rho2)
- GM2A (ganglioside GM2 activator)
- GPR137 (G protein-coupled receptor 137)
- HBB (hemoglobin subunit beta)
- HFE (homeostatic iron regulator)
- HILPDA (hypoxia inducible lipid droplet associated)
- HLA-DRA (major histocompatibility complex, class II, DR alpha)
- IL4R (interleukin 4 receptor)
- JMJD6 (jumonji domain containing 6, arginine demethylase and lysine hydroxylase)
- JPT2 (Jupiter microtubule associated homolog 2)
- KAZN (kazrin, periplakin interacting protein)
- KCNA6 (potassium voltage-gated channel subfamily A member 6)
- KCND3 (potassium voltage-gated channel subfamily D member 3)
- KNOP1 (lysine rich nucleolar protein 1)
- KYAT3 (kynurenine aminotransferase 3)
- LDB3 (LIM domain binding 3)
- LINC01565 (long independently transcribed non-coding RNA 1565)
- METRN (meteorin, glial cell differentiation regulator)
- MTDH (metadherin)
- MYO1F (myosin IF)
- NOC2L (NOC2 like nucleolar associated transcriptional repressor)
- NOP56 (NOP56 ribonucleoprotein)
- NUSAP1 (nucleolar and spindle associated protein 1)
- OR7C1 (olfactory receptor family 7 subfamily C member 1)
- OXA1L (OXA1L mitochondrial inner membrane insertase)
- P3H2 (prolyl 3-hydroxylase 2)
- PRDX6 (peroxiredoxin 6)
- PRR15L (proline rich 15 like)
- RAB3GAP1 (RAB3 GTPase activating protein catalytic subunit 1)
- RFX5 (regulatory factor X5)
- RPAP1 (RNA polymerase II associated protein 1)
- SH3BP5 (SH3 domain binding protein 5)
- SMNDC1 (survival motor neuron domain containing 1)
- SPAG1 (sperm associated antigen 1)
- STAT5B (signal transducer and activator of transcription 5B)
- TGFB1 (transforming growth factor beta 1)
- TMCO1 (transmembrane and coiled-coil domains 1)
- TMEM258 (transmembrane protein 258)
- UBE2L6 (ubiquitin conjugating enzyme E2 L6)
- USP14 (ubiquitin specific peptidase 14)
- ZNF148 (zinc finger protein 148)
